ELAVL1
Homo sapiens, CM4AI KOLF21J CRISPRi Gene Perturbation Atlas, Harmonizome

Up-regulated genes (242):
ANO3 ACRV1 CFAP299 MSX2 PTPMT1 EPB42 SPATS1 KLHL15 GNG13 MTNR1B FANCL RRAD TRIM61 VTN KLK11 DDX23 STPG1 PRPH RHOXF2 RPL29 URI1 LRRD1 PDE8B KCNJ1 NGB
SPATA3 TMPRSS13 ADAD2 AQP1 VCX3B MRC1 IFT20 C1QL3 NAA80 MAK TBC1D3B SOAT2 RERG MAB21L2 NEU4 PCK1 GRXCR2 LGI1 KCNS2 STEAP1B HSPH1 MEIOSIN MAGEC3 FNTB APOC2
STYXL2 DCP1A CD55 C3orf22 DUS2 FAM135B HPD CXCR6 TRADD PDC MAB21L3 CFAP68 KITLG CYP2C9 BGLAP SH3TC1 FAM228A RPS6KA1 SLCO4A1 TEX13B BHLHA9 OR2A2 PRB4 GRN HAND2
LRRC25 GSC2 MEA1 LRTM3 CNR2 PCDHB10 PRRX1 ISY1 ZNF280A CLEC18C CSRP2 DPPA3 TSHZ2 NXPE3 PEDS1 FUOM SOWAHD GPX6 SLC5A8 POF1B RNF183 PSMA5 C9orf43 MRPL17 YRDC
RAB44 TAL2 ST14 PABPN1 CILP PCYOX1 TRIM55 INCA1 PCDHGB5 PNPLA8 EPX C2CD3 UFD1 TMEM191B MIA ATXN2L CDKN2B MORC1 LYVE1 SSTR4 TAS2R1 ZSWIM2 CIMIP2B ZNF75D MLIP
NPIPA3 CDCA3 IL26 TNFSF15 C8orf89 CYBB RPS26 CACNG1 LACTBL1 TFAP2B DOK7 TMEM192 MAP3K14 OSBPL9 SLC6A7 ALDH3B1 ELOVL3 FGD2 LY6G5C TRIM10 NOD2 PSMD1 CCN3 EMX2 OR14J1
PGAM4 DUS1L CRELD2 C10orf71 GPR108 NPHS2 IFIT1B PSMA8 TRPC5OS SUB1 CGB3 ABHD17B PGLYRP1 MB21D2 PRR18 CAMK2A NOMO1 CARD9 ACCSL SNX10 LRRC70 NRG2 BIRC7 EDAR SLC10A6
RGCC WDR87 GNG5B TCN1 TMCO1 ERVK3-1 PODN OR5P3 FN1 MUC17 HES7 CYP2E1 DAAM2 CD6 TRIM77 SMIM22 CDHR1 PRDM13 ARMS2 FABP1 HTR1B PLCB3 NOL10 IBSP B3GALNT1
KRTAP10-2 COPG2 SNX29 KCNE4 TECRL GJD2 PLA2G4B UBXN8 GHRH PPP1R21 PTH SMCO3 GALNT5 CLCA4 EFCAB3 ACAA1 CCN5 TAS2R13 FAHD1 CBLIF CFAP45 IRAG2 CX3CR1 FOXJ1 ZNF749
BTNL9 SERTM2 ALCAM CATIP RPS23 CYP4B1 SLC17A6 LY6S ATP2B3 NXPE1 TBX1 ZNF257 MOAP1 MT1X SLC32A1 NIPAL4 PGLYRP2
